Gene list: CPC006 HCC15 6H-l-690,488-10.0
Species: Homo sapiens
Database: Enrichr library LINCS L1000 Chem Pert
Set type: genes differentially expressed after treatment with a drug or compound
Resource: https://clue.io/

Up-regulated or higher (82):
- ACD (ACD shelterin complex subunit and telomerase recruitment factor)
- AHCYL2 (adenosylhomocysteinase like 2)
- ANK1 (ankyrin 1)
- ARID4B (AT-rich interaction domain 4B)
- ASB4 (ankyrin repeat and SOCS box containing 4)
- ATP1B1 (ATPase Na+/K+ transporting subunit beta 1)
- ATP2C1 (ATPase secretory pathway Ca2+ transporting 1)
- BTBD2 (BTB domain containing 2)
- CASP6 (caspase 6)
- CCDC86 (coiled-coil domain containing 86)
- CD4 (CD4 molecule)
- CDK17 (cyclin dependent kinase 17)
- CEBPZ (CCAAT enhancer binding protein zeta)
- CLIP1 (CAP-Gly domain containing linker protein 1)
- COL4A3 (collagen type IV alpha 3 chain)
- COPS7B (COP9 signalosome subunit 7B)
- COPS8 (COP9 signalosome subunit 8)
- CYP1A2 (cytochrome P450 family 1 subfamily A member 2)
- DBH (dopamine beta-hydroxylase)
- DICER1 (dicer 1, ribonuclease III)
- DNMT1 (DNA methyltransferase 1)
- DPF2 (double PHD fingers 2)
- ETS1 (ETS proto-oncogene 1, transcription factor)
- FBXO24 (F-box protein 24)
- FGFR4 (fibroblast growth factor receptor 4)
- FSD1 (fibronectin type III and SPRY domain containing 1)
- GAPDH (glyceraldehyde-3-phosphate dehydrogenase)
- GATA2 (GATA binding protein 2)
- GJB3 (gap junction protein beta 3)
- IFT74 (intraflagellar transport 74)
- IGHMBP2 (immunoglobulin mu DNA binding protein 2)
- IL16 (interleukin 16)
- IMPG1 (interphotoreceptor matrix proteoglycan 1)
- ITGA4 (integrin subunit alpha 4)
- JAG2 (jagged canonical Notch ligand 2)
- KATNA1 (katanin catalytic subunit A1)
- KCNMA1 (potassium calcium-activated channel subfamily M alpha 1)
- KLHDC10 (kelch domain containing 10)
- LAMB4 (laminin subunit beta 4)
- LDAH (lipid droplet associated hydrolase)
- LGI1 (leucine rich glioma inactivated 1)
- MAP2K2 (mitogen-activated protein kinase kinase 2)
- MAP7D1 (MAP7 domain containing 1)
- MEAK7 (MTOR associated protein MEAK7)
- MEIS3P1 (Meis homeobox 3 pseudogene 1)
- MLEC (malectin)
- MTCL1 (microtubule crosslinking factor 1)
- MTMR7 (myotubularin related protein 7)
- NAV2 (neuron navigator 2)
- NBR1 (NBR1 autophagy cargo receptor)
- NCR3 (natural cytotoxicity triggering receptor 3)
- NPEPL1 (aminopeptidase like 1)
- NPHP4 (nephrocystin 4)
- NQO2 (N-ribosyldihydronicotinamide:quinone dehydrogenase 2)
- NR4A1 (nuclear receptor subfamily 4 group A member 1)
- NRG1 (neuregulin 1)
- NRXN2 (neurexin 2)
- OGFRL1 (opioid growth factor receptor like 1)
- OR10J1 (olfactory receptor family 10 subfamily J member 1)
- P2RY2 (purinergic receptor P2Y2)
- PCM1 (pericentriolar material 1)
- PKLR (pyruvate kinase L/R)
- PLPBP (pyridoxal phosphate binding protein)
- PLPP3 (phospholipid phosphatase 3)
- PPP1R14B (protein phosphatase 1 regulatory inhibitor subunit 14B)
- PRR14 (proline rich 14)
- REEP4 (receptor accessory protein 4)
- RELB (RELB proto-oncogene, NF-kB subunit)
- RPA1 (replication protein A1)
- RPL18 (ribosomal protein L18)
- RREB1 (ras responsive element binding protein 1)
- SFRP1 (secreted frizzled related protein 1)
- SLC27A3 (solute carrier family 27 member 3)
- TAPBPL (TAP binding protein like)
- TBC1D1 (TBC1 domain family member 1)
- TNFRSF9 (TNF receptor superfamily member 9)
- TRIM13 (tripartite motif containing 13)
- WNT7A (Wnt family member 7A)
- YME1L1 (YME1 like 1 ATPase)
- YWHAE (tyrosine 3-monooxygenase/tryptophan 5-monooxygenase activation protein epsilon)
- ZNF329 (zinc finger protein 329)
- ZNF443 (zinc finger protein 443)

Down-regulated or lower (48):
- ZNF79 (zinc finger protein 79)
- CIB2 (calcium and integrin binding family member 2)
- ADCK2 (aarF domain containing kinase 2)
- CCDC22 (CCC complex scaffolding subunit CCDC22)
- ATXN7L1 (ataxin 7 like 1)
- RSRP1 (arginine and serine rich protein 1)
- CARMIL1 (capping protein regulator and myosin 1 linker 1)
- DHRS2 (dehydrogenase/reductase 2)
- ZNHIT6 (zinc finger HIT-type containing 6)
- PRKAR1A (protein kinase cAMP-dependent type I regulatory subunit alpha)
- HCG4B (HLA complex group 4B)
- DEPDC1 (DEP domain containing 1)
- PTGS1 (prostaglandin-endoperoxide synthase 1)
- ZNF783 (zinc finger protein 783)
- CAPRIN1 (cell cycle associated protein 1)
- AK4 (adenylate kinase 4)
- DPYD (dihydropyrimidine dehydrogenase)
- PRB1 (proline rich protein BstNI subfamily 1)
- GCAT (glycine C-acetyltransferase)
- DSCR4 (Down syndrome critical region 4)
- DCAF8 (DDB1 and CUL4 associated factor 8)
- PUM2 (pumilio RNA binding family member 2)
- ZNF787 (zinc finger protein 787)
- AIMP2 (aminoacyl tRNA synthetase complex interacting multifunctional protein 2)
- BAHD1 (bromo adjacent homology domain containing 1)
- AP1M2 (adaptor related protein complex 1 subunit mu 2)
- SIRT5 (sirtuin 5)
- CHAT (choline O-acetyltransferase)
- SPX (spexin hormone)
- PTK2B (protein tyrosine kinase 2 beta)
- ZNHIT2 (zinc finger HIT-type containing 2)
- WDR26 (WD repeat domain 26)
- CBL (Cbl proto-oncogene)
- ATF7IP (activating transcription factor 7 interacting protein)
- PRKAR1B (protein kinase cAMP-dependent type I regulatory subunit beta)
- ZNHIT3 (zinc finger HIT-type containing 3)
- HCN2 (hyperpolarization activated cyclic nucleotide gated potassium and sodium channel 2)
- PVRIG (PVR related immunoglobulin domain containing)
- SOX4 (SRY-box transcription factor 4)
- BBX (BBX high mobility group box domain containing)
- HSD17B12 (hydroxysteroid 17-beta dehydrogenase 12)
- GNG11 (G protein subunit gamma 11)
- CASP10 (caspase 10)
- CACNA1I (calcium voltage-gated channel subunit alpha1 I)
- ARFRP1 (ARF related protein 1)
- BCAT1 (branched chain amino acid transaminase 1)
- GRK6 (G protein-coupled receptor kinase 6)
- COL8A1 (collagen type VIII alpha 1 chain)
